# LJP005 A375 24H-withaferin-a-1.11

Organism: Homo sapiens
Source: Enrichr library LINCS L1000 Chem Pert
Set type: genes differentially expressed after treatment with a drug or compound
Resource: https://clue.io/

Up-regulated or higher (84):
ACKR3, ADAMTS1, ADM, AKR1C1, AKR1C2, ASS1, ATF3, ATF4, ATP1B1, ATP2A3, BRD2, CA2, CCL8, CCN1, CEBPB, CHAC1, CITED2, CRISP3, DDIT3, DNAJB1, DUSP1, EGR1, ETS1, F13A1, FAM110B,
FOS, FOSB, GADD45A, GADD45B, GNLY, H1-2, H2BC12, H2BC12L, H2BC5, H2BC6, H2BC7, H2BC8, H2BC9, H3C10, H4C8, HMGCS1, HMOX1, HSPA1A, HSPA6, HSPH1, ID2, IER2, IER5, IFRD1, IL6,
JUN, JUNB, KLF2, KLF4, KLF6, KLHL21, KRT23, LMO4, MFAP5, MMP1, MMP3, MYC, NCOA3, NEDD4L, NFIL3, NPL, NR4A1, NUP58, ODC1, PPP1R15A, RHOB, RIOK3, SLPI, SNAI2, SPP1,
SQOR, TFF3, TRA2B, TUBB2A, TUFT1, XIST, ZC3H15, ZFP36, ZNF423

Down-regulated or lower (55):
ACOX2, ACP6, ADO, AHR, AKAP7, AKT3, AREG, ARHGDIB, ATP5MC2, B3GNT1, BTBD3, CDH2, COL1A1, CSGALNACT1, EDNRB, EPHA3, ERBB3, ETV1, F2R, FLNB, HOPX, IGFBP6, JADE2, KLHL9, KRT18,
LAMB1, LGALS3BP, MAP7, MARCKSL1, MET, MGP, NES, NR2F1, PLAT, PLK1, PSPH, RNF128, SERPINB6, SERPINE2, SLC37A4, SORL1, SPARC, SRPX, ST3GAL5, SVIL, TGFBR2, TGM2, TM4SF1, TMX4, TNFRSF21,
TNS3, TOP2A, TUBA1A, WWTR1, ZNF185
